BRD-K02708799_GSK-1059615_HEPG2_24_h_1.11_um
Homo sapiens, Harmonizome dataset LINCS L1000 CMAP Signatures of Differentially Expressed Genes for Small Molecules

Set type: small molecule perturbation
Association: gene-small molecule associations by differential expression of gene following small molecule perturbation
Measurement: gene expression by L1000 assay

Increased expression (195):
1060P11.3 ABAT ABCC3 ABCG1 ADH1B ADIPOQ ADO AGTR1 AHR AKR1C1 AKR1C2 AKR1C3 ALDH6A1 ALDOB ANG ANPEP AOX1 APOM ARID4B ASAP2 ASPN ATP9A AZGP1 BAG6 BASP1
BCAM BCL6 BDH1 BEX4 BNIP3L C1orf115 CAMK2N1 CAMKK2 CCN2 CCNG2 CD44 CDC42EP3 CDK14 CDK5RAP3 CDKN1C CDKN2C CEACAM5 CEACAM6 COL11A1 COL18A1 COLEC12 CP CPD CRISP3 CTSB
CUTA DAB2 DDAH2 DDX3Y DNAJC12 DPYD DUSP6 EDN1 EEF1D EHBP1 EPHX1 ERBB2 ERBB3 FCGBP FCGRT FGFR3 FGG FOXN3 FOXO4 FXYD2 FZD2 GAS1 GDPD5 GNS GPR137B
GZMA H1-0 HDAC6 HEG1 HERC5 HLA-DQA1 HOMER2 HSD17B11 IGBP1 IGFBP1 IMPDH2 IRS2 ITGA3 ITGA4 ITM2A IVNS1ABP JMJD1C LCN2 LDOC1 LEPR LGALS8 LMO2 LOX LY6E MAGED2
MAP4K4 MARCKS MARCKSL1 MDFIC MET MFAP2 MGLL MPST MTMR11 MUC5B MXI1 MXRA5 MYH10 N4BP2L1 NAV2 NEDD9 NELL2 NIPSNAP1 NNMT NPTX2 NR1D2 NRIP1 NTS PAPSS2 PBX1
PCGF2 PDE4B PDGFC PDK4 PDLIM5 PDP1 PDZK1IP1 PER1 PEX11A PHKA1 PIH1D1 PKP4 PLBD1 PLCB1 PLPP2 PLS3 PLXNB2 PRKCA PROS1 PTGIS PTN PTPRZ1 PXDN PYGL RAP2A
RBKS RNASE4 RPL36 S100P SEL1L3 SERPING1 SLC26A2 SLC2A10 SLC7A1 SPOCK1 SRC SRPX SRRM2 STAR STXBP2 TARBP1 TCF7L2 TFPI TFPI2 TGM2 TIMP3 TM4SF4 TMC5 TNFSF10 TNNT1
TNS3 TPBG TRAF5 TRIB2 TSC2 TSPAN13 TSPAN8 TUSC3 TWF2 TXNIP UGT2B28 VNN1 WDTC1 WIPI1 WNK1 XIST XYLT1 ZBTB38 ZEB2 ZFPM2

Decreased expression (148):
S100A8, RHCG, TNIP1, IGKV1-5, SPRR3, RAD51C, ELN, CCNA2, SPRR1A, LTF, RIOX2, CD24, SYNCRIP, SDF2L1, SC5D, CFLAR, CORO1A, HSPA14, CA12, RPIA, HILPDA, FDFT1, CCNE2, COL4A6, HSPA5,
MPZL2, CXCL8, CHORDC1, NOL3, MAPT, CALM1, AREG, SCD, COL1A2, C6orf62, S100A2, DSC2, COL9A3, INSIG1, PHLDA2, PTHLH, SELENOT, DDIT4, CADM1, PBK, P2RY14, HSPB8, IGHM, TCFL5, FTH1,
ADRB2, RHOB, SPINK5, SPP1, LIPG, PNP, CCT2, ELANE, PDHX, KRT6B, MRPL19, SNRNP25, PGC, CCND2, C1orf116, UPP1, DSG3, ECM1, PRPF4, FABP5, LOXL1, HOPX, ODC1, HLA-DQB1, EIF2S1,
HMOX1, AQP3, POLG2, CYP51A1, SERPINB5, UQCRFS1, PGAM1, IGKV4-1, GATA3, MAL, SLPI, BMP2, SPRR2B, AGPAT5, KRT14, STAT1, ATP5MC1, BLVRB, TNFAIP8, SLC16A1, EREG, HIGD1A, SPRR1B, MAPK13, MICAL2,
CFD, AK1, PNO1, CSTA, EIF5A, NMB, RAD23B, BAX, SERPINE1, GRWD1, DHCR7, EIF3J, PRKCH, LTB, CNN3, GDE1, ATF5, IDI1, KRT15, SERPINB2, SFN, JCHAIN, SRGN, POLE2, HIRA,
S100A7, EGLN3, TUBB2A, FGF13, APIP, CRCT1, FGFBP1, KRT6A, DHRS2, TFRC, SPR, HMGCS1, ALOX5, GTF2A2, NKX3-1, ADH5, LYZ, IDH3A, SFTPB, FOSL1, MLEC, SLC2A1, LY6D
